# multiple sclerosis DOID-2377 human GSE38010 sample 737

Organism: Homo sapiens
Source: Enrichr library Disease Perturbations from GEO
Set type: genes differentially expressed in disease samples or models against controls
Resource: http://www.ncbi.nlm.nih.gov/geo/

Up-regulated or higher (310):
OIP5-AS1, CAP2, SCAMP5, NCKAP1, PLD3, PRNP, NPTN, ATP5MJ, SYT13, DKK3, CXCL14, ATP5MK, WASF1, ACSL3, CDK5R1, ETNPPL, SV2B, NAP1L2, SLC1A3, HOPX, GABRB1, NAP1L5, JPH4, MATR3, RBFOX3,
SATB1, ZNF365, SACS, RNF11, GPM6A, DDN, TMEM178A, ATCAY, MAP1A, NEFM, PRKAR2B, COX6A1, MYH10, ATP2B1, RPL39, NPTX1, RAPGEF4, MOAP1, HIF1A, SCN3B, TSC22D1, MIAT, NAP1L3, BSCL2, PEBP1,
YWHAG, TERF2IP, CBX6, GDA, GABRB2, PI4KAP2, CACNA2D1, CLTC, C14orf132, LY6H, CHL1, DIRAS2, RIMS3, ARF3, UBQLN2, TUBA4A, TMSB10, CA11, CAMSAP2, GRIA2, NELL2, MYCBP2, RTN1, YWHAB, RGS4,
IGHG1, TSPYL4, ELMOD1, CNTN3, TTC3, IPCEF1, ARNT2, KCNAB2, SLC9A6, MT-CO2, NRCAM, KCNQ5, MAST3, NDFIP1, RPL24, CCDC92, TNS3, EFR3A, PRKCB, SLIT1, SNAP25, BEX3, CABP1, HPCAL1, RUNDC3A,
REEP5, STMN2, MAL2, COXFA4, LOC285812, TSPAN7, PPP3CB, SLC1A2, RAP1GAP2, SHANK3, MT2A, TCF4, CELF5, ATP1B1, GABBR2, USP11, PCDH7, CAMK1D, TEF, THRB, MT3, NAPB, EEF1A2, FAM217B, TSPAN13,
NGRN, SH3GL2, VSNL1, MAP1B, WIF1, SCN2A, CLSTN1, ENC1, ERC2, AP2M1, GDI1, FKBP3, SYNPR, NSF, RBFOX1, CHGA, NSMF, ATP5F1E, SYNGR3, GAP43, ELAVL4, NRXN1, NACA4P, MRTFB, SNN,
FAM3C, CRYM, MOSMO, ZBTB18, FOXG1, KHDRBS3, FBXW7, PEG3, RASGEF1A, MT-CO3, SERPINI1, BASP1, BTBD1, ANKRD20A9P, NPTXR, CHN1, GNG3, SNAP91, VDAC3, MT-ND3, NDUFB8, DCAF6, PNMA8A, WSB2, CAMK2A,
MDH1, DGKZ, MT-ND4, KCNB1, DYNLT3, MT-ND2, MICU3, KLHL2, PDXP, AP3S1, HNRNPA3, RPL5, TAGLN3, ANO3, HPCA, CCK, PACSIN1, GFOD1, SYBU, PPP3CA, SPARCL1, PAK3, UBR3, C2CD5, MT-ATP6,
GJB6, PLCB1, SEPTIN3, NARS1, GRM5, GPR158, KCNQ2, ABAT, SMIM10L2B, NEFL, GABRA1, PSD3, AK5, SLC17A7, MAP2, NRN1, RAB27B, RCAN2, RGPD8, THY1, ISCU, GABARAPL3, COPG2IT1, COX7A2, LZTS3,
TCEAL2, HSP90AA1, CPLX1, SNX10, XIST, SERPINE2, RALYL, NPIPA1, STMN3, CELF4, CAMK2N1, PCSK1N, NRGN, TMEM130, SNPH, LOC100505759, CCT8, UBE2QL1, SOWAHA, PPP1R9B, ATP1A2, HSPH1, MEG3, GABBR1, OLFM1,
ARL6IP1, PLPPR4, LDB2, DYNLL1, PDE2A, ATL1, CDIPT, HOMER1, CALM1, COX6C, WDR82, FAM171B, RNF6, JPH3, TSPYL1, RPSA, STXBP1, BEX5, MLLT11, BEX2, SCG5, WDR47, MEF2C, PTPRO, RAP2A,
NUAK1, CAMK2B, RB1CC1, INA, RPL10, DNM1, CYP46A1, PIK3R1, KIF5C, C1orf115, SYT1, BEX1, PHYHIP, PNMA2, SLC39A10, PDZD4, BLCAP, MT-CO1, HPRT1, KIAA0513, CRACDL, SCN3A, FGF13, BTBD8, ENO2,
CYFIP2, SV2A, LOC728825, PRRT2, FBXL16, PDP1, SLC12A5, GPRASP2, PRKACB, SYT4

Down-regulated or lower (290):
ACO2, ACTB, ACTG1, ADIPOR2, AGT, AIF1L, ANLN, ANP32B, ANXA5, APLP1, APOD, APOE, AQP1, ATP5F1B, B2M, BIN1, BOK, C1orf198, C3, C4A, CA2, CAPN3, CARNS1, CBR1, CD63,
CD74, CD81, CD9, CD99, CDK2AP1, CDKN1C, CERCAM, CERS2, CFL1, CHCHD2, CIRBP, CLDN11, CLDND1, CMTM5, CNDP1, CNP, CNTN2, COLCA1, CPNE2, CRYAB, CSRP1, CTSH, CX3CR1, DAAM2, DAD1,
DAZAP2, DBI, DBNDD2, DDR1, DENND5A, DHCR24, DNER, DPYSL2, DYNC1I2, EDIL3, EEF1A1, EEF1A1P9, EEF1G, EFHD1, EIF1, EIF4H, ELOVL1, ENO1, ENPP2, ERBB3, ERMN, FA2H, FAM107B, FAU, FBXO7,
FDFT1, FEZ1, FGF1, FIS1, FOS, FTH1, FTH1P5, FTL, GABARAP, GABARAPL2, GAPDH, GFAP, GLDN, GLTP, GOLGA7, GPM6B, GPR37, GPRC5B, GSN, H3-3B, H3P6, HADHB, HBA1, HBB, HHATL,
HIPK2, HLA-A, HLA-B, HLA-C, HLA-DPA1, HLA-DRA, HLA-DRB1, HLA-DRB3, HMGN2, HNRNPA1, HNRNPA1P10, HNRNPK, HSP90AB1, HSPA1A, HSPA1B, HSPA2, HSPA8, HSPB8, HTRA1, HUWE1, ID1, IFITM2, IFITM3, IGFBP7, INPP1,
ITM2B, JAM3, KLK6, LAMP1, LAMP2, LANCL1, LAPTM5, LDB3, LGALS3BP, LHPP, LIPA, LITAF, LMTK1, LOC100506725, LPAR1, MAG, MAL, MAP4K4, MAP7D1, MARCKSL1, MBP, MID1IP1, MIR1244-3, MOBP, MOG,
MRFAP1, MYLK, MYRF, NDRG1, NDRG2, NEAT1, NKX2-2, NPC2, OLIG1, OPALIN, PAIP2B, PAPSS1, PAQR6, PAQR8, PCBP1, PCBP4, PHC2, PHGDH, PHLPP1, PIK3C2B, PIP4K2A, PLAAT3, PLEKHB1, PLEKHH1, PLLP,
PLOD3, PLP1, PMP22, PNRC1, PPP1R14A, PRDX1, PREX1, PRR18, PSAP, PSAT1, PTGDS, PTGES3, PTMA, PTP4A2, PTTG1IP, PXK, QDPR, RAPGEF5, RASSF2, RHOA, RHOB, RHOU, RNASE1, RPL11, RPL12,
RPL13A, RPL13AP6, RPL18AP3, RPL19, RPL23A, RPL28, RPL3, RPL30, RPL32, RPL41, RPL8, RPLP0, RPLP1, RPLP2, RPS11, RPS12, RPS13, RPS16, RPS17, RPS18, RPS19, RPS2, RPS27, RPS29, RPS3,
RPS4Y1, RPS6, RPS9, S100B, SCARB2, SCD, SELENOP, SELENOW, SEMA4D, SEPTIN4, SEPTIN8, SERINC5, SERPINA3, SERPINF1, SGK1, SH3GL3, SLAIN1, SLC25A3, SLC31A2, SLC44A1, SNHG32, SNHG6, SORT1, SOX8, SPARC,
SPCS1, SPOCK1, SPP1, SUN2, SYPL1, TALDO1, TBCB, TF, THBS2, TIMP2, TMBIM1, TMBIM6, TMEM125, TMEM165, TMEM230, TMEM258, TMEM59, TMEM98, TMSB4X, TP53INP2, TPPP3, TPT1, TTR, TTYH2, TUBA1A,
TUBA1B, TUBA1C, TUBB4A, TXNIP, UBA52, UBC, UGT8, USP54, VAMP3, VIM, YBX1, YWHAQ, ZCCHC24, ZDHHC9, ZNF536

Study: GSE38010
